Organism: Homo sapiens
Source: Enrichr library LINCS L1000 Chem Pert
Set type: genes differentially expressed after treatment with a drug or compound
Resource: https://clue.io/

Up-regulated or higher (44):
- TRIM13 (tripartite motif containing 13)
- EHMT1 (euchromatic histone lysine methyltransferase 1)
- DNAH3 (dynein axonemal heavy chain 3)
- ADCY3 (adenylate cyclase 3)
- DSP (desmoplakin)
- B4GALT3 (beta-1,4-galactosyltransferase 3)
- ALDH18A1 (aldehyde dehydrogenase 18 family member A1)
- CD33 (CD33 molecule)
- EDA (ectodysplasin A)
- CLN3 (CLN3 lysosomal/endosomal transmembrane protein, battenin)
- CRB1 (crumbs cell polarity complex component 1)
- ASMTL (acetylserotonin O-methyltransferase like)
- CHD3 (chromodomain helicase DNA binding protein 3)
- DACT1 (dishevelled binding antagonist of beta catenin 1)
- PTK2B (protein tyrosine kinase 2 beta)
- ABCB6 (ATP binding cassette subfamily B member 6 (LAN blood group))
- GNAI3 (G protein subunit alpha i3)
- COMMD4 (COMM domain containing 4)
- GRIK1 (glutamate ionotropic receptor kainate type subunit 1)
- ABR (ABR activator of RhoGEF and GTPase)
- ACO2 (aconitase 2)
- RNPS1 (RNA binding protein with serine rich domain 1)
- SMC1A (structural maintenance of chromosomes 1A)
- CASKIN2 (CASK interacting protein 2)
- TNFRSF11B (TNF receptor superfamily member 11b)
- POLD4 (DNA polymerase delta 4, accessory subunit)
- FZD7 (frizzled class receptor 7)
- KIAA0753 (KIAA0753)
- CD320 (CD320 molecule)
- DENR (density regulated re-initiation and release factor)
- ARAP2 (ArfGAP with RhoGAP domain, ankyrin repeat and PH domain 2)
- CAPN10 (calpain 10)
- ENTREP3 (endosomal transmembrane epsin interactor 3)
- GPER1 (G protein-coupled estrogen receptor 1)
- CCL5 (C-C motif chemokine ligand 5)
- ELK4 (ETS transcription factor ELK4)
- CRYZ (crystallin zeta)
- GUF1 (GTP binding elongation factor GUF1)
- COQ8A (coenzyme Q8A)
- CBLL1 (Cbl proto-oncogene like 1)
- CS (citrate synthase)
- ZNF10 (zinc finger protein 10)
- ERG28 (ergosterol biosynthesis 28 homolog)
- ARMH3 (armadillo like helical domain containing 3)

Down-regulated or lower (80):
ACAA2, ACSBG1, AK2, AKR1B1, ALDH3A1, ALDH3A2, ALDOA, AQP1, ARHGAP33, ARHGAP35, ARHGEF17, ATP2B3, ATP6V1F, AURKA, BCLAF1, CCDC40, CCL18, CDC14B, CDC40, CENPS, CEP72, CHAT, CLEC1B, CLN5, CMAS,
CNTRL, COBLL1, COPZ1, CREBL2, CYLC1, DDX18, DDX19A, DLEC1, DPT, DRC4, EN1, ERG, FAM149B1, FAM53B, FKBP4, GJB3, GRM2, HBS1L, HCG4B, HLA-DMA, HLTF, HNRNPAB, HOMER2, HTR3A, HUNK,
HUS1, IFT122, IL16, IL6ST, IMPG1, ITGA2B, KCND3, KIAA0509, KRT31, KRT5, LAX1, LINC01565, MCTP1, MVP, NR3C1, NRSN2, NRTN, NRXN2, OR10J1, PHGDH, PRDM2, PREPL, SH3BP5, SMYD3, TAX1BP1,
TNIP1, URI1, USP22, XBP1, ZNF148

Set: CPC008 HCC515 6H-wortmannin-10.0
